Organism: Homo sapiens
Source: Enrichr library LINCS L1000 Chem Pert Consensus Sigs
Set type: genes differentially expressed after treatment with a drug or compound
Resource: https://maayanlab.cloud/sigcom-lincs/#/Download

Up-regulated or higher (248):
ABCC4 ACAT2 ACLY ADGRG2 ADIRF AGT AHSG ALDH3B2 ALDOA ALG8 AMDHD2 ANXA5 APOA1 APOB AQP3 ARNT2 ASAP1 ASPN ATP1A1 ATP5MC1 B3GALNT1 BAZ1A BCAT1 BEX1 BEX4
BGN BHLHE41 BICC1 BICD1 BRCA1 BST2 C9 CA2 CAST CBS CCDC198 CCK CCNG1 CD40 CDC7 CHEK2 CHFR CHN1 CLDN10 CLEC11A CNN3 CNTN1 COL10A1 COL11A1 COL5A2
COLEC11 COMP CPE CRABP1 CRIP2 CRISP3 CRK CRP CSGALNACT1 CTPS1 CTTN CYCS DAXX DEFB1 DHCR24 DNAJA3 DNM1L DNMT3A DPYSL3 EBP EGLN3 EMP3 ENAH ENPEP ERAP1
ETV5 EZR FADS1 FADS2 FANCG FDFT1 FDPS FEZ1 FGFR2 FGFR3 FGG FKBP1B FKBP4 FRZB FXYD2 GALNT1 GALNT6 GATM GJA1 GLDC GPD1L GPX7 GRB7 HAT1 HERC5
HIGD1A HILPDA HMGCS1 HOMER1 HSPA4L HSPH1 IARS2 IFRD2 IL1RAP IL32 INAVA ITM2C JPT1 KAZN KRAS KRT13 KRT16 KRT17 KRT23 KRT7 KRT8 KRT81 LDLR LUM LY6E
LYPD1 LYPD3 MAGEA3 MAMLD1 MCM4 MDK MEIS1 MELK MMP11 MSLN MSMO1 MYBL1 MYH10 MYL9 NAAA NCK2 NEDD4 NPAS2 NPTX2 NPY1R NR3C1 NSG1 NUP107 NUP93 NUSAP1
NXF3 NXT2 ORC1 OSBPL10 P4HA1 PBX3 PCLO PDE4B PDZK1IP1 PEBP1 PEG3 PFAS PHKA2 PI3 PIP4K2C PLPBP PLS1 PNMA2 POU2AF1 PPIP5K2 PPP1CB PPP1R3C PPP2CB PRDX4 PRKD3
PRPS2 PRR13 PXMP2 QPRT RAPGEF5 RBM34 RBM38 RBMS1 RBP1 RCAN1 RGS4 ROBO1 RPL39L RRM2 RRS1 RUNX1 S100A2 S100A7 SCD SCML1 SH3BGRL SHC1 SLC1A4 SLC25A14 SLC30A1
SLC37A4 SLC39A14 SLC6A8 SMYD2 SOCS1 SPP1 SPRR1A SPRR1B SPRR2B SPRR3 SREK1IP1 SSBP2 SSPN SST ST6GALNAC5 STOM TAGLN TDG TFAP2A TFRC THBS2 TIMM17B TM4SF1 TM4SF4 TMEM45A
TMT1A TOB1 TPD52 TSC22D2 TSPYL5 TYMS UBE2G2 UGT2A3 UGT2B28 USP7 VCL WASF1 WASHC4 WDR13 WSB2 WT1 YTHDF1 ZCCHC2 ZFPM2 ZNF185 ZNF395 ZNF512B ZWINT

Down-regulated or lower (246):
ABCA1, ACKR1, ACSL1, ACSL5, ACTG2, ADAMDEC1, ADGRE1, ADH1B, AGR2, AK1, AKAP9, AKR1C1, AKR1C2, AKR1C3, AKT3, ALDH1A1, ALDH2, ALDH3A1, ALDH3A2, AMACR, ANGPT1, AOC1, AP2B1, APOD, ARFGAP3,
ARID1A, ARPP19, ATP1A2, ATP2C2, ATP9A, AUTS2, AZGP1, BAZ1B, BCL2A1, BIN1, BPIFA1, BTG2, CA12, CALML4, CCR7, CD14, CD2, CD244, CD34, CD48, CD74, CDC42EP3, CDK7, CDKN1C, CDO1,
CELF2, CEMIP, CES1, CHERP, CHRDL1, CKM, CLCA1, CLDN3, CLIP2, CLMN, COL4A5, COL4A6, COLEC12, COQ8A, CREBL2, CRYAB, CRYL1, CST1, CTSH, CTSZ, CXCL1, CXCL2, CXCL3, CXCL5, CXCL8,
DEPTOR, DES, DHRS7, DHRS9, DLD, DMD, DNAJC7, DNMBP, DUSP2, EFHD2, EGR1, EHF, ENPP2, EPHB2, EPHB3, EPHX1, EXPH5, F3, FBLN5, FBN2, FCN1, FGF1, FGF9, FIS1, FMO2,
FPR1, FUCA1, GABRP, GASK1B, GATA2, GATA6, GCLC, GNAI1, GNAS, GPER1, GPSM2, GZMB, HDDC2, HIRA, HIVEP1, HLA-A, HLA-DPB1, HLA-DRA, HLA-DRB1, HMG20B, HMGCL, HOXB6, HSPB6, IFITM3, IGFBP6,
IGSF1, IKZF1, ITGA6, ITGB1BP1, JUNB, KCNQ1, KIF20A, KLF9, LAMB1, LGR5, LHPP, LPXN, LRBA, LSP1, LSR, LTF, MAOA, MAP2K5, MAP7, MB, MCF2L, ME1, MEOX2, MET, MGLL,
MLPH, MME, MMP12, MSRB2, MUC2, MYB, MYCL, MYLK, MYO5C, MYOF, NAMPT, NDRG2, NOTCH1, NOX1, NQO1, NUMA1, OGA, OLFM4, OLFML2A, PAGE4, PAMR1, PCCA, PCP4, PDE4DIP, PDZD8,
PEX11A, PHYH, PLA2G2A, PLCB1, PLCB4, PLIN1, PLPP1, PLPP2, PPP1R15A, PRG2, PROM1, PTCH1, PTPRE, RAD23B, RARRES1, REPIN1, RGS10, RPP38, RPRD2, RRBP1, RTN1, SAT1, SELENBP1, SELENOP, SEMA3B,
SEMA3C, SEMA4D, SERPINA1, SERPINB6, SFRP1, SH3BP4, SLC7A11, SLIT2, SND1, SNRNP70, SORBS1, SPINK4, SPOCK1, SQSTM1, SRPX, SRRM2, STEAP1, STIMATE, SUN2, TACC2, TARBP1, TCN1, TFF1, TFF3, TFPI,
TFPI2, TGFBI, TGFBR3, TM7SF2, TMEM123, TNNC1, TNS3, TPD52L1, TPPP3, TRPS1, TSC22D1, TSPAN1, TXNIP, UBE2S, USP3, WFDC2, ZKSCAN1, ZNF277, ZNF432, ZNF586, ZSCAN18

Gene list: Mesulergine
